Set: EGFR DRUGACTIVATION RAT GSE5282 SAMPLE 1867
Species: Rattus norvegicus
Database: KEA3, kinase perturbations GEO library
Content: genes that change after a single kinase is perturbed (GEO study)

Genes (302):
Rpl22l1, Bex3, Ppt1, Nnt, Clk1, Fbxw5, Hmgb1-ps33, Rpl19, Lamp2, Tmem59, Eif3e, Wls, Fstl1, Pttg1ip, Cisd1, Eef1a1l2, Cobl, Igfbp2, Slc25a51, Marchf2, Lpl, Zfp36l2, Hibadh, Cpe, Sptan1,
Rps4x, Loxl1, Reck, Eif4a2, Sparc, Mfap5, Rbbp4, Twsg1, Pawr, Lamp1, C3, Fbxo3, Clic2, Idh2, Scara3, Tspan6, Myl9, Sema3c, mt-Co1, Cavin2, Stat1, Abi3bp, Fzd2, Cyb5r3, Nkain4,
Wdr6, Serinc1, Serpinb10, Ano6, Atp6v0e1, Gulp1, Emilin1, Ppfibp1, Lamb2, Gpc4, Cemip, Lmo4, Tceal9, Cdh1, Man1a1, Mrfap1, Sned1, Cdc42ep3, Grn, Psenen, Plxnb2, Tmsb4x, Gzf1, Ifgga2l1, Smpd1,
Igfbp7, Gjb2, Oxr1, Tsc22d1, Cd47, Colec12, Cryl1, Cox7a2l, Srrm2, Svep1, Tfpi, Sidt2, Pgpep1, Nupr1, Ccdc80, Gstm5, Tsen34, Agtr1a, Grcc10, Pdzrn3, Nbl1, Cited2, Plac9, Washc3, Sema3d,
Selenbp1, Cst3, Scp2, Scara5, Tnip1, Rbbp7, Pcolce, Rnf14, Slc4a4, Cldn11, Timp3, Sdf4, Col1a2, Laptm4a, Tagln, Rpl41, Laptm4b, Eci3, Mxra8, Emc2, Rsrp1, Bend5, Serinc3, Cpq, Rnd3,
Crim1, Rnf13, Septin7, Inhca, Sult1a1, Cdh11, Nudt4, Col8a2, Csad, Rps27, Htra1, Rapgef5, Atp6v0d1, Nedd4, Gpx1, Rfx5, Cd81, Tnnt2, App, Ccn3, Ctsa, Prss23, Nfe2l2, Dkk3, Ccng2,
Tcn2, Slc24a3, Alcam, Ftl1, Fzd1, Hp1bp3, Pros1, Col5a2, Dpysl2, Vkorc1, Nck1, Gpc1, Tm4sf1, Ubc, Dab2, Fhl1, Matr3, Spats2l, Dhrs3, Cyp26b1, Sod3, Nxt1, Ackr3, Cxcl16, Ctdsp2,
Aga, Adam15, Dolk, Tbx15, Gsta1, Fuca1, Foxp2, Ephx1, Hexim1, Pgrmc1, Clic3, Hexa, Plpp3, C1r, Lypla1, Cfh, Hprt1, Aqp1, Pbx3, Prnp, Tmem43, Ccn5, C1s, Zfp36l1, Fkbp9,
Rcan2, B2m, Iscu, Cobll1, Col4a5, Tax1bp1, Txnip, Itm2b, Ap1s3, H2az2, Bnc2, Calm2, Rai14, Lats2, Gas6, Sdc2, Lpar1, Emp2, Aldh6a1, Hnrnpa0, Adamts5, Tmem14a, Hsd3b1, B4galt4, Amotl2,
Maged1, Tspan3, Ndufa1, Tnc, Sox4, Ndrg1, Sh3bgrl, Eif3f, Ngly1, Col1a1, Col3a1, Scg2, Snrpel1, Tcf4, Rbm5, Klhl7, Ifi27, Klhl9, Macf1, Postn, Rilpl2, Igf2, Itm2c, Slc5a6, Gpc3,
Scpep1, Cdo1, Hmgn2, Arhgap18, Ogn, Srp14, Boc, Fmod, Mylip, Sulf2, Dcn, Slc25a3, Bmp4, Ltbp3, Nid1, Hnrnpr, Cpd, Selenop, Dpp7, Eef1a1, Aldh2, Bsg, Smoc1, Use1, Foxj3,
Hmgn3, Nop53, Plpp1, Rhobtb1, Oat, Timp2, Gatd3a, Sec62, Mdh1, H3f3b, Gdi1, Ccnd3, Dennd2b, Fat1, Ostm1, Tcp11l2, Lrrc32, Gpc6, Bnip3l, Snx3, Ccni, Slc3a2, Trim35, Sub1, Pygb,
Itgbl1, Icam1
